Gene set: AC-41-IB85_0.01uM
Species: Homo sapiens
Database: Harmonizome dataset NIBR DRUG-seq U2OS MoA Box Gene Expression Profiles
Description: Dose=0.01uM, 25-Hydroxycholesterol, Apoptosis Inducers;IL-8 Modulators;TNF-alpha Release Inhibitors;Cholesterol Biosynthesis Inhibitors;3-hydroxy-3-methylglutaryl-CoA reductase Inhibitors targeting HMGCR, RORC, RORA (Novartis, 65094)
Link: https://pubchem.ncbi.nlm.nih.gov/compound/65094
Set type: drug perturbation
Association: gene-drug perturbation associations by differential expression of gene following drug perturbation
Measurement: gene expression by RNA-seq

Increased expression (2):
RPS9, COX7C
